sparteine-4568
Homo sapiens, Harmonizome dataset CMAP Signatures of Differentially Expressed Genes for Small Molecules

Set type: small molecule perturbation
Association: gene-small molecule associations by differential expression of gene following small molecule perturbation
Measurement: gene expression by microarray

Increased expression (99):
GNG7, ARTN, GLS2, CYP1A1, ICA1, TBXA2R, KRT14, RPL10L, SLC16A5, CACNA1I, ADAMTS7, RNF6, SERPINI2, SERHL2, EDNRB, LRRK1, HSPB3, LOC440895, OR52A1, FRZB, P2RY1, TREM1, JHY, POU5F1B, PPP1R7,
C1orf21, HLA-DRB4, EFCAB6, CYP3A4, ABCC2, NHLH2, SAA3P, HOXD9, TXNRD2, CADM3, FAM174B, MMP25, CYP3A5, IFT140, RO60, CCDC181, B4GALT1, KCNAB1, ALDH1A2, MTHFR, RIMBP2, OR10H1, PICALM, RS1, GK2,
SLCO2A1, FGF5, CD33, MUC4, FUT7, IL1RN, ZNF268, ASPHD1, GREM2, GJA9, PKNOX1, EDRF1, CYP24A1, N4BP1, RANBP1, ETV1, PDGFB, LMOD1, PCDHB17P, SPTBN1, H2AC16, COMT, RABGAP1L, SCN11A, SLC66A1,
DCTN1, GPR17, KRT34, GGT1, PCDH12, GPSM3, SMPDL3B, SPRED2, TLR2, CLEC4A, H1-4, CFAP45, CD86, CASP2, FRMD1, SFRP5, BORCS6, IL36RN, A2M, ACTN2, ING4, CAMK4, TAOK2, THEMIS2

Decreased expression (96):
AGO1, APBB3, ARHGAP12, ARHGEF16, ATAD5, B3GALT4, BTBD8, C1QTNF1, CA5BP1, CDT1, CEP83, CHM, CLUHP3, CNIH3, CNNM4, COL21A1, CTC1, DTX2, DYNC2H1, EDC3, EDC4, ENTPD3, ENTPD5, EPHA4, EPHX2,
ERCC2, ERN2, EVPL, FAM114A2, FANCC, FBXL7, FOXJ2, GALNT14, GNB1L, GRTP1, GTF2A1, H2AC18, H4C5, HERC6, HOOK1, HOXC10, HSPA2, IREB2, ITGA10, ITK, KCNJ12, KMT5A, KRT6A, LINC00597, LOC202181,
LOC257152, LPAR6, MAP1S, METTL25B, MFSD6, MGAT4A, MRNIP, MT1M, MTHFSD, MYH15, NBEAL2, NT5M, OPA3, P2RY6, PARP3, PCBP4, PEX13, PID1, PITPNM1, PLEKHF1, POM121, RAB33B, RAB36, RHOBTB2, RPS14P3,
SAYSD1, SERTAD3, SETD1B, SLC25A40, SLC4A8, SNPH, SRD5A3, STAC, SUZ12P1, SYNPO, TUBA3C, UAP1L1, XRCC3, ZNF180, ZNF214, ZNF350, ZNF37BP, ZNF623, ZNF701, ZNF768, ZW10
